Organism: Homo sapiens
Source: Enrichr library LINCS L1000 Chem Pert
Set type: genes differentially expressed after treatment with a drug or compound
Resource: https://clue.io/

Up-regulated or higher (59):
- BTF3P11 (basic transcription factor 3 pseudogene 11)
- C11orf71 (chromosome 11 open reading frame 71)
- DTL (denticleless E3 ubiquitin protein ligase adapter)
- PPIL2 (peptidylprolyl isomerase like 2)
- ZNF451 (zinc finger protein 451)
- PLS1 (plastin 1)
- DNMT3L (DNA methyltransferase 3 like)
- PAGR1 (PAXIP1 associated glutamate rich protein 1)
- NPRL3 (NPR3 like, GATOR1 complex subunit)
- ALDOB (aldolase, fructose-bisphosphate B)
- ATXN1 (ataxin 1)
- CCDC30 (coiled-coil domain containing 30)
- BTBD2 (BTB domain containing 2)
- TOX4 (TOX high mobility group box family member 4)
- CLTB (clathrin light chain B)
- LILRB3 (leukocyte immunoglobulin like receptor B3)
- BSPRY (B-box and SPRY domain containing)
- NRXN2 (neurexin 2)
- IER3IP1 (immediate early response 3 interacting protein 1)
- ITPKC (inositol-trisphosphate 3-kinase C)
- FBXL6 (F-box and leucine rich repeat protein 6)
- SLC5A6 (solute carrier family 5 member 6)
- OGT (O-linked N-acetylglucosamine (GlcNAc) transferase)
- HNRNPH2 (heterogeneous nuclear ribonucleoprotein H2)
- CBLL1 (Cbl proto-oncogene like 1)
- ASIC2 (acid sensing ion channel subunit 2)
- TMEM156 (transmembrane protein 156)
- AP2S1 (adaptor related protein complex 2 subunit sigma 1)
- NREP (neuronal regeneration related protein)
- LAP3 (leucine aminopeptidase 3)
- AOC2 (amine oxidase copper containing 2)
- PRCP (prolylcarboxypeptidase)
- SRC (SRC proto-oncogene, non-receptor tyrosine kinase)
- AURKA (aurora kinase A)
- ADH5 (alcohol dehydrogenase 5 (class III), chi polypeptide)
- PIN1P1 (peptidylprolyl cis/trans isomerase, NIMA-interacting 1 pseudogene 1)
- KPNA3 (karyopherin subunit alpha 3)
- NVL (nuclear VCP like)
- KIF18B (kinesin family member 18B)
- SRCAP (Snf2 related CREBBP activator protein)
- PROM1 (prominin 1)
- C2CD5 (C2 calcium dependent domain containing 5)
- SPINK2 (serine peptidase inhibitor Kazal type 2)
- CCDC59 (coiled-coil domain containing 59)
- SOS2 (SOS Ras/Rho guanine nucleotide exchange factor 2)
- KCNK5 (potassium two pore domain channel subfamily K member 5)
- CCDC144A (coiled-coil domain containing 144A)
- CEP85 (centrosomal protein 85)
- NPR1 (natriuretic peptide receptor 1)
- ADRA2B (adrenoceptor alpha 2B)
- KCTD14 (potassium channel tetramerization domain containing 14)
- RAB27A (RAB27A, member RAS oncogene family)
- FN1 (fibronectin 1)
- ITM2B (integral membrane protein 2B)
- FBXO9 (F-box protein 9)
- ARFIP1 (ARF interacting protein 1)
- CDC14A (cell division cycle 14A)
- TRIM13 (tripartite motif containing 13)
- NPY (neuropeptide Y)

Down-regulated or lower (36):
APMAP, ARFRP1, ARHGAP28, ARHGAP35, ASAP3, ASF1A, ATP6V1C1, BID, BTD, C6orf62, C9, CARMIL1, CD8A, CDC14B, CDK16, CDKN2D, CTRB2, DICER1, DNAI2, DSP, EHD1, ELK4, FPGS, GABRA4, GAPDH,
GDPD5, HADHA, HLA-DRA, IFNA2, IFRD1, ITGA2B, LHX2, NUP62, SYK, VIPAS39, XBP1

Gene list: CPC018 A549 6H-tolazamide-10.0
